Silenced gene: TRIM3
Species: Homo sapiens
Database: CM4AI KOLF21J CRISPRi Gene Perturbation Atlas, Harmonizome

Up-regulated genes (258):
A1CF, ACSM4, ACTA1, ACTR1B, ADAM12, AGT, AGTR1, ALDH3B1, ALPK2, ANGPTL7, ANKRD18A, ANP32B, ANXA1, AP1S3, APBA2, ARSF, ART1, ASGR2, ASXL3, ATP2B3, ATRX, B3GNT2, BEND2, BOLA2, BPGM,
BRCC3, BRD3OS, BTG4, C11orf96, C8orf48, CABLES2, CCDC47, CCN5, CCR4, CD14, CDC20B, CDCP2, CDH10, CDSN, CFAP107, CFAP276, CFAP45, CHCT1, CHRNB4, CIMAP1B, CLDN16, CLPTM1, CLXN, CNGB3, COX6A2,
CRYGN, CSF1, CSTL1, CTXN2, CTXND2, DAP3, DDAH2, DHRS7C, DLG1, DLK1, DNAH2, DPPA3, DRC1, DRC5, DRP2, DSTYK, DTD1, DYNAP, EBF3, EIF3CL, ELAPOR2, EPHB3, EPX, EXTL1, FABP6,
FAM167B, FAM81B, FAXC, FBXO47, FBXW8, FGD6, FLI1, FRMD7, FZD1, GABRA4, GABRB2, GAD2, GAGE10, GAN, GATA1, GATA4, GC, GCK, GCSAM, GH2, GJA9, GJB3, GJC2, GMPPB, GNAT3,
GPR52, GPRC5A, GPX1, GTF2H1, GUCY1A1, HNF1A, HPCAL4, HSPA8, HTRA4, IFIH1, IFNK, IGF2, IL12RB1, IL23R, IP6K3, JMY, KCNA2, KCNMA1, KCNMB1, KIAA0232, LBX2, LGALS14, LILRA4, LMBR1L, LMNTD1,
LMX1B, LRRIQ4, LYG1, LYRM9, M6PR, MAL, MCHR2, ME3, MINDY4B, MIP, MOCS1, MPL, MS4A4A, MTMR11, MTTP, MYO9A, MYOC, NACAD, NCMAP, NGB, NGF, NLRP1, NLRP14, NPAS4, NPY2R,
NUP42, NUTM2F, ONECUT3, OR10A6, OR2A25, OR2J2, OVGP1, P2RY14, P2RY8, PDE4A, PHOSPHO1, POLK, POLR3B, POTED, PPIF, PRDM7, PROP1, PRR12, PTGDS, PTPRH, PTTG1, QKI, RAMP3, RARRES2, RDX,
RHOXF1, RLF, RND1, RNF112, ROPN1L, RTL9, RUFY4, SBF2, SERPINA11, SFXN5, SGCA, SHCBP1L, SHE, SIGLEC15, SIX1, SKP1, SLC16A11, SLC22A16, SLC22A24, SLC25A34, SLC4A1, SLC52A1, SLC6A2, SLC7A9, SMURF1,
SNX1, SP140, SPATA31H1, SPOCK1, SPRR1B, SRMS, STOML3, SULT2A1, SWAP70, SYT5, TARM1, TAS2R42, TBC1D26, TBC1D3L, TBX21, TCEA3, TDRD9, TEKT5, TEX101, TGM2, TLR4, TMBIM1, TMEM132E, TMEM200B, TMEM40,
TMSB10, TMSB15C, TNFRSF14, TRIM26, TRNT1, TTC16, TTC24, TTYH3, TUBB8, TYW1B, UBE2D1, UGP2, UGT1A8, UPK2, USP45, UTP23, WFDC6, WIPI1, XKR3, ZAR1L, ZBTB20, ZBTB42, ZC4H2, ZCCHC18, ZFP92,
ZKSCAN1, ZNF106, ZNF141, ZNF174, ZNF384, ZNF436, ZNF480, ZNF835
